SOD1
Homo sapiens, Harmonizome dataset CM4AI KOLF21J CRISPRi Gene Perturbation Atlas

superoxide dismutase 1, soluble. The protein encoded by this gene binds copper and zinc ions and is one of two isozymes responsible for destroying free superoxide radicals in the body. The encoded isozyme is a soluble cytoplasmic protein, acting as a homodimer to convert naturally-occuring but harmful superoxide radicals to molecular oxygen and hydrogen peroxide. The other isozyme is a mitochondrial protein. Mutations in this gene have been implicated as causes of familial amyotrophic lateral sclerosis. Rare transcript variants have been reported for this gene. [provided by RefSeq, Jul 2008] (NCBI Entrez Gene Database, 6647)

Set type: gene perturbation
Association: gene-gene perturbation associations by differential expression of gene A following perturbation of gene B
Measurement: gene expression by RNA-seq

Increased expression (262):
SLC5A8, TM4SF20, OR10A4, OSR2, MTTP, PAX7, PAX5, MEI1, GDNF, LBP, DIRAS3, ALPK2, OSGIN1, CNTNAP4, CDH6, SLC26A9, IZUMO3, SDR9C7, SLC46A2, NCMAP, PRELP, PGAM2, ADRB2, ATG9B, PCDHB6,
KCNRG, TMEM63C, NRROS, EBI3, NFE2, DBH, IRX3, MS4A12, NEUROD4, OR14A2, IL17D, CEACAM20, MEIOB, MMP12, RNASE6, CNTN2, HAS1, CRH, RLN1, S100A2, WNT8B, KRT77, CAPS, LDHC, CSNK2A3,
KIAA1755, DGKQ, SHBG, UCN, ACKR5, ST6GALNAC2, ALX1, VN1R1, SPI1, HTRA4, SPRR2D, SLC2A7, NEURL3, SPATA22, SELL, ZG16B, TMOD4, STYXL2, SPMIP10, DNAAF19, SMIM32, CPNE8-AS1, ANKRD42-DT, MAP3K4-AS1, HOATZ,
CCN5, CPHXL2, CCN3, FYB1, ABCB11, WNT9B, GDF7, CLIP4, LOC107986837, PRB4, PCDHA3, ISM2, CYP26C1, FRMD7, SYCP2, COL19A1, SBK3, CD93, LIX1, CBLN3, ZAR1L, FRK, C6, ALG10B, S100B,
EXOC3L4, NPFF, IL5, SCRT2, TMEM235, FAM178B, LAX1, FNDC5, AQP4, CPSF4L, GCOM1, SLC25A31, MYH7B, RTBDN, KLF1, SEL1L2, JSRP1, SLC25A34, KCNS2, SLA2, AKR1B15, BRDT, GBX1, EDN1, CST1,
HCRT, MAMDC4, ABI3, SLC32A1, WFDC3, SVOP, VWA3B, HUS1B, MAMLD1, MAB21L1, C2CD4D, KLK4, CRHR1, MUC13, CDH10, HTR1E, WFDC1, SLC52A1, CISH, SERINC4, SLC6A20, SLC11A1, OTOP2, VAV1, TREH,
PPP1R14C, PPP1R27, ABCA13, SP100, FGF10, MLC1, LRRC24, ITGAM, CLCNKB, LRRC74B, GCM2, CD80, GALNT15, TGM2, CHST5, KCNS1, GRAP2, PARP15, HTR4, STMND1, WDFY4, WNT4, TTC22, CCDC154, EBF2,
DES, CASS4, KRT14, LIF, ANXA4, BTG4, TRIML1, ANKRD62, HSPB9, ZMYND15, A1CF, ZNF835, DMRTC1, PRSS27, PRKAG1, CCNQ, LY75, SPAG17, PASK, ADAP2, TRAPPC8, OSER1, AP1B1, AMACR, SRSF9,
ICOSLG, TNMD, CRYBA4, NLRP7, AFAP1L1, CHKA, CUZD1, SELENOT, NFKB2, IGSF22, TCTA, PLEKHG3, PCK2, SYCP3, ATP5PB, PDP1, PDCD5, C3orf70, DAD1, NCR1, EMC7, EXD1, SCARA3, SPATA45, ADORA1,
BIK, POLD2, SPDYE17, BRSK2, BTG1, VTI1B, SART1, DNAJC21, H2AJ, PRR16, CYB561A3, NUDT5, ANKRD46, NUDT8, GLS, LYRM4, MYPOP, WDR18, DMPK, DNER, COX20, TK2, PTBP3, ISOC2, SDCBP,
VGLL4, TMEM164, MINDY2, C1orf216, RAB32, PCYOX1, AARS2, PSME3IP1, CYB5D1, ZCCHC3, TAF11, CHMP1B

Decreased expression (134):
SOD1, UQCRQ, H4C6, KYAT3, H4C3, VPS16, HAS2, TM6SF1, DCAF7, MIPOL1, LDHAL6A, GABRQ, F2RL2, PAQR6, MGAM, P2RY2, RSPH14, TSKS, KCNE1, ZNF324, RASSF2, KIAA2012, NWD2, TRIM73, LHX1,
LURAP1L, PLK5, TEX38, KCNH3, MS4A13, POU2F3, REP15, TBXA2R, NRIP2, HJV, ERFE, AMH, RNF207, ACP7, STRIT1, ADCY4, HCLS1, STK40, PDK1, TMEM62, CCL28, ZNF586, RPRML, EHD4, PLEKHA7,
OTUD1, NIPBL, ATP10D, PKIB, SLFN5, NSUN4, KPNA6, EYA3, ILF3, TNRC6B, WIF1, PHETA1, SPINDOC, C16orf89, CEACAM19, TTC28, CATSPERQ, ANKMY1, BACH1, ATP6V0D1, HHIP, ATOSB, TP53TG5, MKI67, DEXI,
COQ6, TBC1D31, SRSF2, P4HA2, B4GALT6, TXNDC11, PWP2, GNG3, IQUB, SLC44A2, TEF, BCKDHB, MYB, AHSA1, GNPDA1, CAMSAP3, FER, NCK2, ZBTB8A, INKA1, SYNPO, HSBP1L1, LYSMD2, USP35, OPCML,
DGCR2, CNBD1, MED16, SLC20A1, NOL8, ZNF358, GNAI2, ANK3, ERCC4, SNUPN, RPH3A, H3C1, ERN2, SYPL2, HEATR4, BZW1, MTRF1, CRIPT, MTF1, CCDC200, PPEF1, DDA1, ASMTL, ANKRD33B, SCTR,
MIGA2, DDX3X, EIF4E3, RINT1, KIFC1, THBS1, ZNF639, DNAJB14, VASH1
